CPC009 PC3 24H-BRD-K82732294-10.0
Homo sapiens, Enrichr library LINCS L1000 Chem Pert

Set type: genes differentially expressed after treatment with a drug or compound
Resource: https://clue.io/

Up-regulated or higher (125):
AZGP1P1, CLN3, EDEM3, ATP2B2, ADCY2, MAIP1, MTMR7, ARID1A, AMZ2, CDHR1, ADH5, CD81, CACTIN, SPICE1, GLO1, JUN, UNC93B1, RHOV, MNAT1, MELK, NPM1, CEBPD, NTRK2, POLD4, RAP2C,
GYG2, CDH3, EP300, DLEU2, CYP2W1, ASB4, DNAI2, BTN3A3, ANKRD12, PODNL1, C5, GDI2, KHSRP, CYP2R1, CSTF1, IRS4, ANGPT2, ADCYAP1, PMM2, LOXL1, HLF, PWP1, ANP32A, PCCB, ERLIN1,
HEBP1, ATP6V1E1, CEP97, AKAP13, BNC2, CENPN, ME2, AMT, TBXA2R, EDA, CAMKK2, DICER1, GUCY1B2, AKAP8L, RABL6, MAGEB2, CORT, PTK2B, PTPRC, CDV3, ALDOB, CRKL, AP3S2, CLCC1, CASP1,
MPC2, C11ORF48, UMPS, BCAT2, GAPDH, ASMTL-AS1, XPNPEP1, EPOR, DCUN1D4, DLGAP4, DYRK1A, ATP2A3, SMC1A, IGHM, SYNGR3, KIF2C, ASRGL1, HNF4G, GUCY1B1, AK2, ARHGEF6, DDX18, ERG, DDX60, CACYBP,
PKP3, APOE, HNF4A, CCL25, ANK1, SPACA9, CAPRIN1, HSPH1, MPIG6B, CBLL1, HLTF, HIGD1B, DCAF10, LAP3, ERGIC3, UBQLN2, UBOX5, DYRK1B, CFH, TMEM258, CCR3, PRKAG2, CASKIN2, CACFD1, AURKB

Down-regulated or lower (151):
ABCE1, ABHD6, ACOT7, ACOX1, ACRV1, ACSBG1, ACTB, ADAM5, ADAMTS7, ADK, AFF1, AFM, AKTIP, ALDH7A1, ALDOA, AMACR, AMD1, ANAPC5, APPBP2, ARHGAP1, ARHGAP33, ARHGDIB, ATF1, ATP6V1D, ATP8B2,
ATRX, AURKA, BCAR3, BCL6, BHLHE40, BICD2, BRF2, BTN3A1, C2CD2, C2orf72, CACNA1I, CACNB1, CAD, CALM1, CALU, CAPNS1, CAPRIN1, CASK, CCDC30, CCNL2, CD164, CD84, CDC16, CDKN1C, CES3,
CHIC2, CHL1, CLEC1B, CLN5, CLPP, CNOT4, CNOT7, COL4A3, COPE, COPS7B, COX7A2, CPNE6, CROCCP3, CTSE, CTTN, CUL9, DAXX, DCAKD, DCUN1D4, DDX3X, DEGS1, DNAH6, DTX2, DUSP3, DUSP7,
DYNLL1, EID1, EIF4EBP1, EPB41L1, EPRS1, ERBB2, EVX1, FDFT1, FERMT2, FXYD6, FXYD7, FZD7, GAR1, GFI1B, GFPT1, GGT1, GMIP, GPR161, GRK3, HBB, HFE, HNF4A, HNRNPH3, IPO9, KAZN,
KIF22, KIFBP, KRT31, LAMB4, LINC01565, LSR, MAPKAPK2, MFNG, MOG, MTCL1, MYL9, NNT, NPR2, NPRL3, NRAS, NRP1, NUP133, NUS1P3, OR10J1, OXCT1, POP4, PPFIBP2, PPIA, PSME2, RAB31,
RAC2, RADX, RECK, RUVBL1, SEC63, SPAG7, TEAD3, TIMM17B, TOP2A, TOX4, TRAPPC6A, TRIM2, WASF3, YRDC, ZDHHC6, ZNF493, ZNF821, ZNF83, ZNF862, ZSCAN18, ZSCAN2, ZSCAN5A, ZSWIM1, ZWILCH, ZWINT,
ZXDC
